Organism: Homo sapiens
Source: Enrichr library LINCS L1000 Chem Pert Consensus Sigs
Set type: genes differentially expressed after treatment with a drug or compound
Resource: https://maayanlab.cloud/sigcom-lincs/#/Download

Up-regulated or higher (247):
PDGFRL ANXA1 CDCA4 SPRY2 ARPP19 PNMA2 PDGFRA MGLL ELF3 PPP1R1A MX2 GEM PLAT TRIB2 PRKCB NMU MERTK BICC1 SPRR3 NSMAF DUSP7 CLEC2B CCL5 GDF3 CDCP1
CHRDL1 SEMA5A ADORA2B DPYSL2 PHLDA2 GALNT6 RCN1 ZNF586 SLC22A4 PHLDA1 MBP ITGA3 SHTN1 IFIT3 PRR7 HIP1 CDC20 MYH11 TLR4 THBS2 SLIRP CAST CYCS PLLP AFP
FRZB MUC16 PCSK1N ADIRF FOSL1 KRT15 FBP1 AK4 MN1 GSAP MRS2 BAG2 AP1S2 PHKA1 IGFBP6 TYMP RIPK4 GREM1 SCGB1A1 ANK2 ACOX2 COL14A1 SATB2 EPHA2 PAK1
CD74 MXRA5 NBL1 SECTM1 SSPN ZNF91 CYB5R2 ENAH GNG11 IL1RN KCTD14 KRT18 FBXL12 NFIB DCLK1 SFRP4 PLBD1 RBM26 HS2ST1 CD84 FGFBP1 CD52 HAT1 PSMB8 ACSL4
SPINK1 FOXC1 BMPR1A AMMECR1 ZDHHC6 MEIS2 SLK TRIM14 TMEM223 FSTL1 NMI MYO6 PTGES KCNS3 ARHGAP32 NT5E FUT8 RPS4Y1 ACOT9 AKAP1 CES1 FST CYP4B1 PDLIM7 PRPS2
DOCK4 SVIL FERMT1 EIF1AX S100A2 FABP5 TSPAN4 MCUR1 CXCL14 CDH1 TPBG CRABP2 MAMLD1 SMC1A CDC42EP3 SCUBE2 AMIGO2 AKR1C1 LYN F3 LTBP3 HNRNPH1 FBLN1 MX1 SPRR1B
COMP AUTS2 CCND1 JCHAIN LOXL1 FCGRT AXL PTGIS CAPN2 HOXD1 CEACAM5 TRIM29 NINJ2 PLAAT4 TM4SF1 SPON1 LSM5 IL1A TFPI2 SEMA3C PER2 RRM1 STK39 GSDME BIN1
SPRR1A PFAS MDK CXCL12 AQP3 IFITM3 WFDC2 CARD10 PPL ELN SORBS1 SPATS2L THBS1 TXN OGN ALDH1A3 RFNG RIN2 UPP1 SDC1 HMGA1 LIF PBX3 PER3 SERPINE2
AKR1C3 GPRC5A OASL RBPMS PLN AKR1C2 CPT1A RAB15 GTPBP8 SDC4 OAT PLAU PLAC8 DDX21 PIR TGFA CXADR DPYSL3 NACC2 RRP12 DCLRE1C CEP57 STK10 GLS ACSL5
IFIT1 IGF1 TPD52 INAVA SMS NAV2 TRIP13 CYP1B1 CLIC1 CILP ECM1 LGR4 HNMT SPOCK1 TGFBR3 PTN AHNAK2 CFD VIM MET SPINK5 ELK3

Down-regulated or lower (239):
TIMM9, NUSAP1, AUH, FAM117A, IFI30, HEY1, TCIM, KDM3A, HHEX, FBXO11, XPO7, APPL2, PXMP2, DHRS2, NID2, NNMT, ID3, MYT1L, TCF4, FLT3, ARID4B, TFF3, SCRG1, FGF9, GALNT7,
SLC33A1, CRISP3, ATXN7L3B, DEFA4, GOLPH3L, SLC4A4, GPI, C1QA, CLCN3, RAB13, CD200, COL4A2, INSM1, PSAP, RNASET2, TAF15, NUP85, IDI1, SNRPD2, CTNNA2, PEX11B, GFI1, SRGN, TSPAN5, CREG1,
IARS2, TBC1D4, RCAN1, DNAJB9, KIFAP3, TMSB15A, HLA-DMB, SUN2, FGG, PNOC, FOXO1, RELB, NRCAM, SIAH2, NUPR1, ARL6IP1, AP2S1, SLC39A6, CCDC88A, BANK1, ALDH2, ELANE, TNFRSF11B, IRS2, CTH,
ANGPT1, PLVAP, HSPA1A, HECA, TFF1, GRIA2, TSC22D1, SAP30, REPIN1, BEX4, CCNG2, TBC1D31, ACLY, STUB1, INSL4, S100A8, UBE2I, TRAPPC3, SIDT2, RWDD1, NAMPT, LTF, ASNS, GRB2, TENT5C,
ETHE1, SSR4, PLOD2, SYT1, PLOD1, BCHE, STMN2, RTN2, HP, MYCN, ANGPT2, ISCU, NRN1, CD40, SOX11, SCGB2A2, TP53BP1, TSPAN7, TRIM37, BAG3, TAL1, AQP4, LEF1, DLK1, CA2,
MGP, GSTK1, ZIC1, NOTCH3, SPEN, CCDC92, SOD2, TARP, KCNK3, SLC2A1, UTP3, ARL6IP5, CFTR, ANKRD36, USP7, DNAJA3, FGA, CD99, MAGEA6, STX12, NFIL3, FIS1, S100B, IQGAP1, PDAP1,
TCAF1, KLHDC10, CALD1, TGFBR2, FGFR2, CDR2L, CHI3L1, SYNGR3, CA12, CHI3L2, PGD, SND1, CPS1, HMGCL, FGB, TDO2, PCCA, IGFBP2, FOXO4, SPATS2, HILPDA, DDOST, MYBPC1, RHOB, MS4A3,
SLC1A5, RGS2, CCNE2, SLC12A2, HBP1, PSAT1, PMP2, ANXA6, APOLD1, PKIA, SERPINA1, NMD3, SLC6A8, UBE2A, CEACAM8, HMG20B, MAGEA3, OPN3, BNIP3, VCAM1, WASF1, SLC39A14, S100A9, YME1L1, CD1E,
SSR3, HOXB6, TTN, SLC5A6, NEFH, SLC2A5, NEFM, DEPP1, CTSB, MMP9, COXFA4L2, BTG1, RNF103, ABAT, CXCL13, DEXI, GLRX, CXCL5, SELENOW, PROM1, MMP8, BAALC, FASTKD5, APMAP, DHPS,
TRAPPC6A, USO1, TENT5A, ARMCX1, CSF1R, TCN1, RPS6KB1, PINK1, MZB1, ALDH1A1, PNRC1, TSPAN13, SPOCK2, DNAJB1

Gene list: CGP-7930
